Organism: Mus musculus
Source: Enrichr library HDSigDB Mouse 2021
Set type: gene signatures collected for Huntington's disease research
Resource: https://www.hdinhd.org/

Genes (143):
- Ablim2 (actin-binding LIM protein 2)
- Adgrb1 (adhesion G protein-coupled receptor B1)
- Adgrl3 (adhesion G protein-coupled receptor L3)
- Ahi1 (Abelson helper integration site 1)
- Ate1 (arginyltransferase 1)
- Atxn2l (ataxin 2-like)
- Auts2 (autism susceptibility candidate 2)
- Bcl11a (BCL11 transcription factor A)
- Bptf (bromodomain PHD finger transcription factor)
- Brd9 (bromodomain containing 9)
- C2cd5 (C2 calcium-dependent domain containing 5)
- Cacna1a (calcium channel, voltage-dependent, P/Q type, alpha 1A subunit)
- Cacna1e (calcium channel, voltage-dependent, R type, alpha 1E subunit)
- Cacna2d2 (calcium channel, voltage-dependent, alpha 2/delta subunit 2)
- Camkk2 (calcium/calmodulin-dependent protein kinase kinase 2, beta)
- Cbx6 (chromobox 6)
- Ccnt2 (cyclin T2)
- Cd2ap (CD2-associated protein)
- Cdc40 (cell division cycle 40)
- Cep164 (centrosomal protein 164)
- Cep290 (centrosomal protein 290)
- Chd3 (chromodomain helicase DNA binding protein 3)
- Chka (choline kinase alpha)
- Cit (citron)
- Cntn5 (contactin 5)
- Cpne5 (copine V)
- Cspp1 (centrosome and spindle pole associated protein 1)
- Dclk1 (doublecortin-like kinase 1)
- Dctn4 (dynactin 4)
- Ddhd2 (DDHD domain containing 2)
- Ddx55 (DEAD box helicase 55)
- Dicer1 (dicer 1, ribonuclease type III)
- Dnajb14 (DnaJ heat shock protein family (Hsp40) member B14)
- Dnmt3a (DNA methyltransferase 3A)
- Dync1i2 (dynein cytoplasmic 1 intermediate chain 2)
- Eml5 (echinoderm microtubule associated protein like 5)
- Emsy (EMSY, BRCA2-interacting transcriptional repressor)
- Ewsr1 (Ewing sarcoma breakpoint region 1)
- Fam193a (family with sequence homology 193, member A)
- Fbxl5 (F-box and leucine-rich repeat protein 5)
- Flrt3 (fibronectin leucine rich transmembrane protein 3)
- Git2 (GIT ArfGAP 2)
- Gpatch8 (G patch domain containing 8)
- Grin2b (glutamate receptor, ionotropic, NMDA2B (epsilon 2))
- Gripap1 (GRIP1 associated protein 1)
- Gsdme (gasdermin E)
- Hdgfl3 (HDGF like 3)
- Hlcs (holocarboxylase synthetase (biotin- [propriony-Coenzyme A-carboxylase (ATP-hydrolysing)] ligase))
- Htt (huntingtin)
- Itch (itchy, E3 ubiquitin protein ligase)
- Kat6b (K(lysine) acetyltransferase 6B)
- Kcnk2 (potassium channel, subfamily K, member 2)
- Kcnq1ot1 (KCNQ1 overlapping transcript 1)
- Lmo7 (LIM domain only 7)
- Lrrc7 (leucine rich repeat containing 7)
- Lrrtm3 (leucine rich repeat transmembrane neuronal 3)
- Lsamp (limbic system-associated membrane protein)
- Luc7l2 (LUC7-like 2 (S. cerevisiae))
- Mafg (Maf bZIP transcription factor G)
- Mark3 (MAP/microtubule affinity regulating kinase 3)
- Meg3 (maternally expressed 3)
- Meis2 (Meis homeobox 2)
- Mir100hg (Mir100 Mirlet7a-2 Mir125b-1 cluster host gene)
- Mpped2 (metallophosphoesterase domain containing 2)
- Mrps5 (mitochondrial ribosomal protein S5)
- Mtf2 (metal response element binding transcription factor 2)
- Myo1b (myosin IB)
- Naxd (NAD(P)HX dehydratase)
- Ndrg3 (N-myc downstream regulated gene 3)
- Nebl (nebulette)
- Nme1 (NME/NM23 nucleoside diphosphate kinase 1)
- Nos1ap (nitric oxide synthase 1 (neuronal) adaptor protein)
- Nrxn3 (neurexin III)
- Ntm (neurotrimin)
- Nudcd3 (NudC domain containing 3)
- Pabpn1 (poly(A) binding protein, nuclear 1)
- Pbx1 (pre B cell leukemia homeobox 1)
- Pbx3 (pre B cell leukemia homeobox 3)
- Pde10a (phosphodiesterase 10A)
- Phactr1 (phosphatase and actin regulator 1)
- Phf20l1 (PHD finger protein 20-like 1)
- Phip (pleckstrin homology domain interacting protein)
- Pkd1 (polycystin 1, transient receptor potential channel interacting)
- Pkn2 (protein kinase N2)
- Plekha5 (pleckstrin homology domain containing A5)
- Pnisr (PNN interacting serine/arginine-rich)
- Psma1 (proteasome subunit alpha 1)
- Psmd7 (proteasome (prosome, macropain) 26S subunit, non-ATPase, 7)
- Pten (phosphatase and tensin homolog)
- Rab11fip2 (RAB11 family interacting protein 2 (class I))
- Raf1 (Raf1 proto-oncogene, serine/threonine kinase)
- Raph1 (Ras association (RalGDS/AF-6) and pleckstrin homology domains 1)
- Rbm26 (RNA binding motif protein 26)
- Rbm28 (RNA binding motif protein 28)
- Rbm4b (RNA binding motif protein 4B)
- Rbms1 (RNA binding motif, single stranded interacting protein 1)
- Rev1 (REV1, DNA directed polymerase)
- Riok1 (RIO kinase 1)
- Rnf121 (ring finger protein 121)
- Rnpc3 (RNA-binding region (RNP1, RRM) containing 3)
- Rsbn1l (round spermatid basic protein 1-like)
- Safb2 (scaffold attachment factor B2)
- Sclt1 (sodium channel and clathrin linker 1)
- Sec61a2 (SEC61 translocon subunit alpha 2)
- Sgcz (sarcoglycan zeta)
- Sgip1 (SH3-domain GRB2-like (endophilin) interacting protein 1)
- Slc25a27 (solute carrier family 25, member 27)
- Snrnp48 (small nuclear ribonucleoprotein 48 (U11/U12))
- Snrnp70 (small nuclear ribonucleoprotein 70 (U1))
- Snx10 (sorting nexin 10)
- Son (Son DNA binding protein)
- Spata6l (spermatogenesis associated 6 like)
- Spata7 (spermatogenesis associated 7)
- Srcin1 (SRC kinase signaling inhibitor 1)
- Srgap2 (SLIT-ROBO Rho GTPase activating protein 2)
- Srpk1 (serine/arginine-rich protein specific kinase 1)
- Stx16 (syntaxin 16)
- Tacc1 (transforming, acidic coiled-coil containing protein 1)
- Taf1d (TATA-box binding protein associated factor, RNA polymerase I, D)
- Tango2 (transport and golgi organization 2)
- Tia1 (cytotoxic granule-associated RNA binding protein 1)
- Tle4 (transducin-like enhancer of split 4)
- Tnrc6c (trinucleotide repeat containing 6c)
- Tra2a (transformer 2 alpha)
- Tra2b (transformer 2 beta)
- Trim35 (tripartite motif-containing 35)
- Tspoap1 (TSPO associated protein 1)
- Ubap2l (ubiquitin-associated protein 2-like)
- Ube3a (ubiquitin protein ligase E3A)
- Ube3c (ubiquitin protein ligase E3C)
- Ubn2 (ubinuclein 2)
- Ubr2 (ubiquitin protein ligase E3 component n-recognin 2)
- Upf2 (UPF2 regulator of nonsense transcripts homolog (yeast))
- Vps13a (vacuolar protein sorting 13A)
- Vps13c (vacuolar protein sorting 13C)
- Vps9d1 (VPS9 domain containing 1)
- Washc4 (WASH complex subunit 4)
- Xkr6 (XK related 6)
- Zbtb20 (zinc finger and BTB domain containing 20)
- Zcchc7 (zinc finger, CCHC domain containing 7)
- Zfhx2 (zinc finger homeobox 2)
- Zmynd8 (zinc finger, MYND-type containing 8)
- Zranb2 (zinc finger, RAN-binding domain containing 2)

Gene list: Genes Up-Regulated In R6/2 Mice Treated With AAV9-Eif2a-Nme1-EF2a-GFP Vs Control GSE141856
Study: GSE141856
